Gene list: BRD-K93725829_ERK inhibitor 11e_HT29_6.0_h_0.5_um
Species: Homo sapiens
Database: Harmonizome dataset LINCS L1000 CMAP Signatures of Differentially Expressed Genes for Small Molecules
Set type: small molecule perturbation
Association: gene-small molecule associations by differential expression of gene following small molecule perturbation
Measurement: gene expression by L1000 assay

Increased expression (12):
1060P11.3, AKR1C3, ARID5B, CD99, CEBPA, DHCR24, EFNA1, MAOA, NAT1, NEAT1, RPS4Y1, SPINT2

Decreased expression (29):
ALDH1A3 CCND1 CDKN1A CEBPZ CXCL13 DUSP2 DUSP4 DUSP5 DUSP6 FOSB FOSL1 HBEGF IER3 INPP1 LAMC2 MAFF MCL1 MYC P2RX5 PHLDA1 PRR7 PTGS2 RGS2 RRS1 SERPINB5
SLC25A32 SLC7A5 SMAD3 TPD52
